# Cysteamine (hydrochloride)_A498

Organism: Homo sapiens
Source: Harmonizome dataset Tahoe Therapeutics Tahoe 100M Perturbation Atlas
Set type: drug perturbation
Association: gene-drug perturbation associations by differential expression of gene following drug perturbation
Measurement: gene expression by RNA-seq

Cysteamine (hydrochloride) perturbation in A498 cell line (Tahoe Therapeutics)

Increased expression (100):
- FRMD4A (FERM domain containing 4A)
- HLA-B (major histocompatibility complex, class I, B)
- IGFBP3 (insulin like growth factor binding protein 3)
- APOL1 (apolipoprotein L1)
- SCD (stearoyl-CoA desaturase)
- CALU (calumenin)
- APP (amyloid beta precursor protein)
- HSP90B1 (heat shock protein 90 beta family member 1)
- KCNMA1 (potassium calcium-activated channel subfamily M alpha 1)
- RPS2 (ribosomal protein S2)
- CA12 (carbonic anhydrase 12)
- TPT1 (tumor protein, translationally-controlled 1)
- FTH1 (ferritin heavy chain 1)
- MYH9 (myosin heavy chain 9)
- CAVIN1 (caveolae associated protein 1)
- P4HB (prolyl 4-hydroxylase subunit beta)
- NDRG1 (N-myc downstream regulated 1)
- SPTBN1 (spectrin beta, non-erythrocytic 1)
- RPL37A (ribosomal protein L37a)
- SFTPA2 (surfactant protein A2)
- RPL26 (ribosomal protein L26)
- SEPTIN9 (septin 9)
- NAV2 (neuron navigator 2)
- RABGEF1 (RAB guanine nucleotide exchange factor 1)
- PALM2AKAP2 (PALM2 and AKAP2 fusion)
- DOCK5 (dedicator of cytokinesis 5)
- PLEC (plectin)
- ANKRD11 (ankyrin repeat domain 11)
- RND3 (Rho family GTPase 3)
- CD44 (CD44 molecule (IN blood group))
- ITGA3 (integrin subunit alpha 3)
- RPS6 (ribosomal protein S6)
- CP (ceruloplasmin)
- SUPT6H (SPT6 homolog, histone chaperone and transcription elongation factor)
- NFE2L1 (NFE2 like bZIP transcription factor 1)
- RSL1D1 (ribosomal L1 domain containing 1)
- GPC5 (glypican 5)
- EIF3A (eukaryotic translation initiation factor 3 subunit A)
- SPARC (secreted protein acidic and cysteine rich)
- RPL28 (ribosomal protein L28)
- COL5A1 (collagen type V alpha 1 chain)
- AKAP9 (A-kinase anchoring protein 9)
- RPL37 (ribosomal protein L37)
- VEGFA (vascular endothelial growth factor A)
- FSTL1 (follistatin like 1)
- TANC2 (tetratricopeptide repeat, ankyrin repeat and coiled-coil containing 2)
- CTSD (cathepsin D)
- POLR2A (RNA polymerase II subunit A)
- GOLGB1 (golgin B1)
- LOXL2 (lysyl oxidase like 2)
- LOC112694756 (uncharaterized LOC112694756)
- RB1CC1 (RB1 inducible coiled-coil 1)
- TGFBI (transforming growth factor beta induced)
- TLN1 (talin 1)
- ADGRG1 (adhesion G protein-coupled receptor G1)
- RRBP1 (ribosome binding protein 1)
- KMT2C (lysine methyltransferase 2C)
- RPL27 (ribosomal protein L27)
- YWHAE (tyrosine 3-monooxygenase/tryptophan 5-monooxygenase activation protein epsilon)
- LRRFIP1 (LRR binding FLII interacting protein 1)
- HLA-A (major histocompatibility complex, class I, A)
- FAM13A (family with sequence similarity 13 member A)
- CSNK1A1 (casein kinase 1 alpha 1)
- LMNA (lamin A/C)
- ST3GAL1 (ST3 beta-galactoside alpha-2,3-sialyltransferase 1)
- ATP13A3 (ATPase 13A3)
- COL4A2 (collagen type IV alpha 2 chain)
- UBE3C (ubiquitin protein ligase E3C)
- NCOR2 (nuclear receptor corepressor 2)
- SERPINE2 (serpin family E member 2)
- ITPR1 (inositol 1,4,5-trisphosphate receptor type 1)
- BZW1 (basic leucine zipper and W2 domains 1)
- HDLBP (high density lipoprotein binding protein)
- PRKCA (protein kinase C alpha)
- SET (SET nuclear proto-oncogene)
- RPS8 (ribosomal protein S8)
- GCC2 (GRIP and coiled-coil domain containing 2)
- MYO1E (myosin IE)
- HLA-C (major histocompatibility complex, class I, C)
- ACTG1 (actin gamma 1)
- FAM114A1 (family with sequence similarity 114 member A1)
- CD82 (CD82 molecule)
- OSMR (oncostatin M receptor)
- APLP2 (amyloid beta precursor like protein 2)
- IMMP2L (inner mitochondrial membrane peptidase subunit 2)
- TTC3 (tetratricopeptide repeat domain 3)
- SLC5A3 (solute carrier family 5 member 3)
- SDC4 (syndecan 4)
- UBE2O (ubiquitin conjugating enzyme E2 O)
- EIF1 (eukaryotic translation initiation factor 1)
- ARL4C (ARF like GTPase 4C)
- MKNK2 (MAPK interacting serine/threonine kinase 2)
- PPP1R15A (protein phosphatase 1 regulatory subunit 15A)
- EFNA5 (ephrin A5)
- BICD1 (BICD cargo adaptor 1)
- FAM107B (family with sequence similarity 107 member B)
- ITPR3 (inositol 1,4,5-trisphosphate receptor type 3)
- SLC6A6 (solute carrier family 6 member 6)
- SURF4 (surfeit 4)
- HLA-E (major histocompatibility complex, class I, E)

Decreased expression (100):
- CXCL8 (C-X-C motif chemokine ligand 8)
- FTL (ferritin light chain)
- CCL2 (C-C motif chemokine ligand 2)
- CSF1 (colony stimulating factor 1)
- AKR1B1 (aldo-keto reductase family 1 member B)
- ZFP36L1 (ZFP36 like 1 zinc finger CCCH-type)
- TMSB10 (thymosin beta 10)
- TXNRD1 (thioredoxin reductase 1)
- MARCKS (myristoylated alanine rich protein kinase C substrate)
- GLS2 (glutaminase 2)
- TOP2A (DNA topoisomerase II alpha)
- PABPC1 (poly(A) binding protein cytoplasmic 1)
- HNRNPA2B1 (heterogeneous nuclear ribonucleoprotein A2/B1)
- NUCKS1 (nuclear casein kinase and cyclin dependent kinase substrate 1)
- PKM (pyruvate kinase M1/2)
- HSP90AA1 (heat shock protein 90 alpha family class A member 1)
- PFN1 (profilin 1)
- FNDC3B (fibronectin type III domain containing 3B)
- PLK2 (polo like kinase 2)
- BIRC3 (baculoviral IAP repeat containing 3)
- EPS8 (EGFR pathway substrate 8, signaling adaptor)
- GAPDH (glyceraldehyde-3-phosphate dehydrogenase)
- ANLN (anillin, actin binding protein)
- CADM1 (cell adhesion molecule 1)
- PTBP3 (polypyrimidine tract binding protein 3)
- VCAM1 (vascular cell adhesion molecule 1)
- NRP2 (neuropilin 2)
- YWHAZ (tyrosine 3-monooxygenase/tryptophan 5-monooxygenase activation protein zeta)
- UGCG (UDP-glucose ceramide glucosyltransferase)
- CRIM1 (cysteine rich transmembrane BMP regulator 1)
- TUBA1B (tubulin alpha 1b)
- CENPF (centromere protein F)
- RAP1B (RAP1B, member of RAS oncogene family)
- DLG1 (discs large MAGUK scaffold protein 1)
- NFKBIA (NFKB inhibitor alpha)
- ADAM17 (ADAM metallopeptidase domain 17)
- HSPB1 (heat shock protein family B (small) member 1)
- CCNL1 (cyclin L1)
- OSBPL3 (oxysterol binding protein like 3)
- RHEB (Ras homolog, mTORC1 binding)
- G0S2 (G0/G1 switch 2)
- CALM2 (calmodulin 2)
- NAMPT (nicotinamide phosphoribosyltransferase)
- RTN4 (reticulon 4)
- RPS5 (ribosomal protein S5)
- LRRFIP2 (LRR binding FLII interacting protein 2)
- RPL35A (ribosomal protein L35a)
- ANKRD33B (ankyrin repeat domain 33B)
- TFG (trafficking from ER to golgi regulator)
- GPRC5A (G protein-coupled receptor class C group 5 member A)
- TBL1XR1 (TBL1X/Y related 1)
- CXXC1 (CXXC finger protein 1)
- DDX1 (DEAD-box helicase 1)
- PCBP2 (poly(rC) binding protein 2)
- ACBD3 (acyl-CoA binding domain containing 3)
- TEAD1 (TEA domain transcription factor 1)
- INSIG1 (insulin induced gene 1)
- TSC22D2 (TSC22 domain family member 2)
- CXCL3 (C-X-C motif chemokine ligand 3)
- MORF4L2 (mortality factor 4 like 2)
- GCLM (glutamate-cysteine ligase modifier subunit)
- CDH2 (cadherin 2)
- UBA6 (ubiquitin like modifier activating enzyme 6)
- ARHGAP26 (Rho GTPase activating protein 26)
- ADAM9 (ADAM metallopeptidase domain 9)
- MAP1B (microtubule associated protein 1B)
- VCAN (versican)
- CLTC (clathrin heavy chain)
- ITGAV (integrin subunit alpha V)
- PPP1R15B (protein phosphatase 1 regulatory subunit 15B)
- S100A10 (S100 calcium binding protein A10)
- CLINT1 (clathrin interactor 1)
- NFKB1 (nuclear factor kappa B subunit 1)
- PLPP3 (phospholipid phosphatase 3)
- SEPTIN7 (septin 7)
- DDIT4 (DNA damage inducible transcript 4)
- IRF1 (interferon regulatory factor 1)
- MBNL1 (muscleblind like splicing regulator 1)
- CD70 (CD70 molecule)
- RNF145 (ring finger protein 145)
- DIAPH3 (diaphanous related formin 3)
- PRRC1 (proline rich coiled-coil 1)
- NRIP1 (nuclear receptor interacting protein 1)
- CDK6 (cyclin dependent kinase 6)
- SPATS2L (spermatogenesis associated serine rich 2 like)
- NFIB (nuclear factor I B)
- CBX3 (chromobox 3)
- P3H2 (prolyl 3-hydroxylase 2)
- CALM1 (calmodulin 1)
- SPAG9 (sperm associated antigen 9)
- GLIS3 (GLIS family zinc finger 3)
- SDCBP (syndecan binding protein)
- TKT (transketolase)
- SOD2 (superoxide dismutase 2)
- TNFAIP6 (TNF alpha induced protein 6)
- FUBP1 (far upstream element binding protein 1)
- TAGLN2 (transgelin 2)
- CXCL2 (C-X-C motif chemokine ligand 2)
- NFKBIZ (NFKB inhibitor zeta)
- MTF2 (metal response element binding transcription factor 2)
